Il-21 Tumor-Reactive Anti-Pd-1 Antibody GSE164093 2
Mus musculus, Enrichr library RNAseq Automatic GEO Signatures Mouse

Study: GSE164093
Set type: genes differentially expressed between conditions of a GEO RNA-seq study

Up-regulated or higher (250):
1700048O20Rik, A930004D18Rik, Aco1, Acot11, Adam15, Adprh, Ajm1, Ak3, Anxa5, Ap3m1, Ap3s1, Apaf1, Apbb1, Aplp2, Apold1, Arhgef12, Arid3a, Arl14ep, Arl6ip4, Atp10a, Atp2b4, B230219D22Rik, Bbs12, BC030336, Bcap29,
Bmpr1a, Brms1l, CAAA01147332.1, Calhm2, Cbx6, Ccdc92, Ccng1, Ccnh, Ccr5, Cd99l2, Cep170b, Cercam, Cers5, Cfap36, Chpt1, Chst14, Cibar1, Coa4, Commd5, Cops7b, Cox17, Cpne3, Crot, Ctla4, Ctnnb1,
Ctnnbip1, Cxcr6, Cyfip1, D17H6S53E, Dck, Dcxr, Degs1, Dhrs1, Dnase2a, Dpp8, Dram2, Dst, Dstn, Dtymk, Dusp22, E2f2, Ech1, Echdc2, Ei24, Eif5a2, Erbb3, Exoc8, Fbxo3, Fbxo44, Fbxw17,
Fbxw8, Flot2, Foxred2, Fuca2, Gabarapl1, Garin3, Gatad1, Gatc, Gclm, Gdpgp1, Gm11110, Gm14305, Gm2a, Gm5141, Gmfb, Gng10, Gnpda1, Gsto1, Gzf1, Helb, Htatip2, Ift52, Ikzf4, Il10ra, Il12rb2,
Inppl1, Insig2, Insrr, Itga2, Kank3, Kctd17, Kdm3a, Klc3, Lactb2, Lag3, Lamp2, Lamtor3, Lca5, Lgals1, Lmtk3, Ltbp4, Ltk, Luc7l3, Man2b2, Mapre2, Mast1, Mcub, Mdfic, Med18, Mfap3,
Micu2, Mlec, Mmgt2, Mocos, Mospd2, Mrps16, Msl3, Myo1c, Myo1f, Naaa, Nabp1, Naxd, Nckap1, Nde1, Ndfip1, Ndrg2, Ndrg4, Ndufaf1, Neu3, Niban1, Npc1, Nxpe3, Oxsm, Pbx4, Pcbp4,
Pcgf2, Pdxdc1, Pgpep1, Pias3, Pigc, Pigg, Pld2, Plekhb2, Plscr1, Plscr4, Pnn, Ppfia3, Ppm1j, Prr13, Ptms, Ptpn13, Ptprs, Pvr, Rab39b, Rb1, Recql, Rilpl1, Rnf216, Rnft1, Ro60,
RP23-145I16.3, Rragc, Rsph3b, Runx2, S100a10, Sav1, Scly, Scpep1, Septin2, Septin9, Serhl, Serpinb6a, Sh3bgrl, Sirt3, Slc24a5, Slc25a24, Slc2a3, Slc2a6, Slc33a1, Slc35f5, Slc35g1, Slc39a6, Slc4a7, Slc66a3, Slc6a6,
Smim15, Smim3, Smpd1, Smug1, Soat2, Srek1ip1, Srsf1, Ssbp1, St6galnac6, Stx11, Stx12, Suox, Tbc1d7, Tbkbp1, Tbx21, Tefm, Polk, Tmbim4, Tmem101, Tmem126b, Tmem165, Tmppe, Tmt1a, Tnfrsf13b, Tnfrsf18,
Tor4a, Trappc6a, Trim46, Trpm4, Tspan31, Ttc39b, Ttc39c, Ttc9c, Tubb4a, Tyw2, Uggt1, Vma12, Wdfy1, Xkr8, Zbtb7b, Zfc3h1, Zfp11, Zfp207, Zfp52, Zfp747l1, Zfp760, Zfp930, Zfp958, Zfp991, Zswim3

Down-regulated or lower (250):
Trafd1 Tlr7 As3mt Rcsd1 Ifit1 Cux1 Il4ra Rnf213 Rsad2 Prps2 Stk17b Dhx58 Ifit3b Trat1 Ifi35 Ptp4a1 Rnf2 Per2 BC100451 Csrnp1 Ttc28 Daxx Arc Coq10b Mx1
Srsf12 Oas1g Kcnrg Sh3tc1 Tob1 Cyp2d22 Pum1 Cxxc5 P2ry10 Ampd3 Anks1 Art2a Colq Trim30c Fam186b Rpl27a Dusp1 Plekha6 Setdb2 Spice1 Tnfaip3 Rasal1 Pja1 Nr4a1 Armcx2
Oasl1 Oser1 Ralgps2 Gpr183 Trim13 Trmt1 Erdr1x Tacc2 Arhgef11 Retreg1 Galnt10 Lysmd3 Ly9 Ifi44 Tgif2 Slc25a25 Ascc3 Mafk Acot2 Nr4a2 Filip1l Erf Ifngr2 Tob2 Sorcs2
Sox4 Arhgap39 Nfkbid Adrb2 Fos Klf6 Sik1 Dusp10 Zbtb10 Ets2 Camsap2 Hs3st3b1 Ifih1 Mfhas1 Cd40lg Ramp3 Tnrc18 Zcchc2 Cmpk2 Chst15 Usp18 Tlr3 Cnksr3 Alyreffm9 Tsr2
Exosc6 Rnf125 Pitpnm2 Sec24b Nhsl1 H1f2 Smg7 Cbx4 Klk8 Taf4 Rpl10a Ifi27l2a Gpr3 Ampd1 Rgs2 Tle4 Zfand2a Ier5 Rbpms Herc6 Oas1a Rftn2 Oasl2 Klf11 Ppp1r15a
Sh3pxd2a Rpl5 Ddx5 Ifit2 Tgif1 Chrna2 Tsc22d1 Dusp8 Smurf2 Lats2 Zc2hc1c Ppp1r13b Rplp1 Cldn10 AI606181 Raver2 Zcwpw1 Cxcr4 Lad1 Sema4b Isg15 Bst2 Hey1 Mn1 Pkp4
Rps29 Fam234a Tnfrsf12a Agrn Slfn5 Zfp365 Adgrb2 Mx2 Dock4 Usp12 Dnajb9 Kifc3 Poli Kat6a Dph1 Slc39a11 Hoxc4 Rgs1 Zbtb21 Prdm15 Vps37b Sipa1l2 Lrrtm2 Trib1 Csrnp2
Begain Phf11a Plk2 Spty2d1 Fosb Iqsec1 AW011738 Samd8 Kbtbd2 Tsc22d3 Gm2420 Irf7 Tmem184b Auts2 Nfix Plcl2 Ccnjl Hlcs Pdlim4 Isg20 Teddm3 Pten Syde1 Med26 Morc3
Maff Slc26a10 Cxcl10 Kdm6b Per1 Izumo1r Klf4 Xkrx Pml Junb Zap70 Notch1 Rnf19a Ptprf Hspa1b Zcchc12 Frmd4a Sf1 Lman1l Rtp4 Mlxip Pogz Gadd45a Alyreffm4 Dyrk1a
Rph3a Bcl9l Ccdc117 Hexim1 Gm17971 Ramp1 Syvn1 Vgll4 Oas2 Runx1 Alyreffm12 Tsc22d2 Cracd Sdc3 Timp2 Ifit3 Il1rl2 Ptk2 Zfp36l2 Nle1 Plce1 Vangl2 Dnajb4 Plppr3 Apol8
